ANXA1
Homo sapiens, Harmonizome dataset LINCS L1000 CMAP CRISPR Knockout Consensus Signatures

annexin A1. This gene encodes a membrane-localized protein that binds phospholipids. This protein inhibits phospholipase A2 and has anti-inflammatory activity. Loss of function or expression of this gene has been detected in multiple tumors. [provided by RefSeq, Dec 2014] (NCBI Entrez Gene Database, 301)

Link: https://ncbi.nlm.nih.gov/gene/301
Set type: gene perturbation
Association: gene-gene associations by differential expression of gene A following perturbation of gene B
Measurement: gene expression by L1000 assay

Increased expression (249):
RPS4Y1, MAGEA3, GAPDH, CD40, ATP2B1, CXCL9, CXCL10, ADAMDEC1, APOBEC3B, PDGFC, PCP4, HS2ST1, TMEM158, KCNJ2, MAGEA12, GNA11, CHN2, CHI3L1, EMP3, FTH1, CCP110, ST6GALNAC5, CP, CLCA1, PROM1,
CADM1, GRB7, PRSS21, HERPUD1, TFAP2C, HYOU1, CERK, CYBRD1, TDO2, BTBD3, DLK1, TIMM22, SLC26A2, TFAP2A, GALC, DMXL2, CHST1, GUCA2A, SAMSN1, ARL4A, MAN1A2, KDM5D, CXADR, DMBT1, NBPF10,
ADAM9, TGFB1, PLK2, GPM6A, S100A4, SCARB2, SKP2, EFHC2, FABP1, DEFA5, UGT2B17, HIC2, C1QA, CHN1, ZG16, APOB, ATP8A1, NUDT9, PAFAH1B1, SPEN, SLC7A7, RAPSN, CCDC47, SC5D, E2F2,
PLAAT4, ALDH1A1, C1QB, ABCC4, SRGN, TENT4A, EVI2A, STEAP3, SEC14L1, HGSNAT, IGFBP1, GPNMB, CSRP3, EXPH5, HAL, BMX, GTPBP1, RNASE1, MICAL2, PIP, DDX3Y, FCER1G, COL1A2, NIPSNAP2, CCL8,
TPTE, CPVL, FBXO21, SNAP29, EIF1AY, CPB1, GPR37, AGL, ACSL3, HBZ, INPP5A, CD163, GREM1, SFTPB, VTCN1, GMFG, SSX1, HCRT, DPEP2, TMSB15A, ARNT2, PRKACB, GSTM3, COMMD8, FASN,
GGA1, DNM1L, SNAPC5, MAP7, SOCS2, LRRC8B, NXN, AMPD3, EIF3L, SREBF1, DHCR7, CLGN, CHP2, MAGEB2, HOXD1, CROCCP2, C11orf71, EPCAM, DCT, TARDBP, KRT19, SLC26A3, KRT18, SSX2IP, FGFR2,
CBS, SIDT2, TMX4, IQGAP2, DNAJC6, BAMBI, PRAME, SFTPA2, EPHA4, TXNDC9, NUP107, NFE2, MAOA, CDC45, ZBTB18, LBR, TBXA2R, MUC16, AASDHPPT, TBL1X, C4BPA, AKR7A2, LAMA5, LAPTM4B, GALNT3,
PPP3CA, HAUS3, DPF2, PGAP3, WASHC4, MAPKAPK5, P4HTM, ISYNA1, CLC, SH2B3, ASRGL1, CREB3L2, SEMA4C, TLR4, CPS1, ADGRA3, ZNF331, HMGN2, NPM3, H1-2, SLC24A3, SNCA, PMP22, SI, MAPK6,
SDC3, ATP2B2, ATP2A2, MKKS, PPM1F, MEP1B, CFP, TRIB3, POSTN, FNBP1, HIPK1, MB, PLEKHM1, SERHL2, MS4A12, CNR1, MED13L, RPS6KA5, PDLIM4, CCNB1, NUP50, ADGRF5, LSM6, SOS2, PDE9A,
KIF1A, AQP8, TRPS1, H2AZ2, TXNL4B, GCG, XK, MEST, LINC00339, AQP4, CD83, WTAP, PIP4K2A, KCNH2, PRKAR2B, PTP4A1, SRPRA, ENTPD1, PFKL, DPM3, IDO1, FNDC3A, APLP2, CENPU

Decreased expression (250):
XIC, FABP4, HSPA1A, TFF1, CEMIP, AKAP12, CSTA, TCN1, FHL1, CCN2, CLTB, IGFBP6, ID4, SERPINB5, XPO7, CRABP2, CXCL5, LCP1, RCAN1, GPRC5A, ECM1, PI3, ALDH1A3, SCEL, CXCL2,
CSRP2, S100P, HSPB1, THBS4, SRPX2, EMP2, PNMA2, SRC, SPINK1, DPYSL2, AKR1C3, PDZK1IP1, CXCL1, CXCL12, G0S2, HOPX, CARHSP1, CRYAB, CFI, KRT13, SERPINB2, IFI27, CXCR4, SULT1C2, SPRR3,
RARRES2, PTGES, CXCL3, CCL20, LMCD1, DHRS2, SFRP4, ADIRF, EFEMP1, PPARG, PLIN3, KRT15, TRIM16, OGN, PMAIP1, S100A8, PTPRK, LGR5, LAMB1, SERPINA5, SPRR1B, SPINK5, MVP, SERPINB3, SLC1A1,
PXDN, CDK14, RETREG1, KRT14, FABP5, NEDD9, CHRDL1, CXCL8, TMPRSS11E, EIF5, PHLDA1, SORBS1, ANK2, RHCG, HLA-DRA, IL1RN, INPP4B, PSCA, FMO2, VCAN, S100A7, CTSH, LTBP2, ADIPOQ, BHLHE41,
KIF5C, TENT5A, CRYBG1, BMP2, CYB5A, MX1, GMDS, CRCT1, COG7, ITGA6, EGR1, ACTA2, ABHD4, MALL, RBPMS, RMND1, SLC6A14, BFAR, SPR, EGR3, SLC39A14, MALT1, DNAJB1, CEACAM5, ALCAM,
CRNN, SORD, S100A9, PPL, CD200, SERPINB4, SMAGP, BMAL2, BTG2, MEN1, MYO1B, LAMA3, EGR2, ENPP2, OFD1, FLNB, MME, NPIPB3, GEM, RASA4, CNTN1, TM4SF1, MCL1, PCSK5, NQO2,
SEL1L3, EMP1, COL14A1, EIF2S3, TGFBR2, MXRA5, SPRR1A, ISG20, GATA6, HSPB8, TFPI2, SPTBN1, ZMAT3, LGALS3BP, ADAM10, HSPH1, TSPAN13, KRT6A, CDH2, FLRT3, ZNF185, ARID4A, DNAJC12, HILPDA, TAC1,
UGCG, C1S, CALB1, GJA1, GPX3, CAV1, CTSE, MUC5AC, SAMD9, CXCL14, AKR1C2, TSPAN8, SYBU, HTR2B, IL6, MLLT11, ISLR, PRSS23, GPC4, TPM4, CX3CR1, TMEM45A, RET, AOX1, CDC37,
STK24, SEMA3B, LOC730101, RAB9A, NQO1, BCL2A1, FSTL1, VPREB1, ABLIM1, AKR1B10, FGFBP1, HAS2, AHNAK2, SERPINB6, TUBB2A, FABP7, MYOF, AK1, MSX1, NSDHL, ATP6V0E1, ALDH3A1, KLK10, STOM, ELL2,
MATN2, ADAM12, TXN, SRPX, ABCC3, PPBP, PALLD, CCNB1IP1, GABRP, ZNF426, ADH1B, PTEN, HSP90B2P, PTCH1, KLK13, SPP1, PBX3, BIRC3, GPX2, LAMB3, AQP3, BDH2, TRIP10, CDKN1A, MAPKAPK2
